# Mouse Midbrain Dopaminergic Mid-Brain GSE64526 1

Organism: Mus musculus
Source: Enrichr library RNAseq Automatic GEO Signatures Mouse
Set type: genes differentially expressed between conditions of a GEO RNA-seq study

Up-regulated or higher (250):
Snrnp70, Iqgap1, Gm45038, Itgb8, Sash1, Noc2l, Apoe, mt-Nd5, Slc38a6, Eif2ak2, Ntrk2, Fgd4, Mobp, Megf10, Ttn, Macf1, A330044P14RIK, Mdn1, Cpa6, Rbm4b, Ryr2, Gm38393, Ints6l, Gm17132, Cxcl12,
Hcn1, Kif1c, Anln, Dhtkd1, Styk1, Mia3, Gm21244, Coro6, Slc2a1, Tia1, Spon1, Prkdc, Zeb2, Gm6211, Gm21769, Kcnt1, Map2, Gjc3, Rgs5, Gm17131, Sycp1, Grik2, Ptprd, Itpr2, Cr1l,
Acsbg1, Atp1b2, Thsd7a, Acsl3, Fyco1, Sema6a, Ptprz1, Epb41l3, Fstl1, Itih3, Cd209c, Trf, Mrgprc2-ps, Ttc14, Cplane1, Ndrg2, Gapdh, Ppp2r5a, Slc4a4, Dnajc1, Ktn1, Ephb1, Ogt, Cpd, Pld1,
Cobll1, Leng8, S1pr1, Cd46, Akap9, GM9864, Ca2, Ube3a, Jam2, Mbp, Ccdc82, Cd38, Psg16, Itga4, Nopchap1, Pnisr, Sptan1, Slc7a14, Mlc1, Kdm5d, mt-Atp6, Tmem245, Jrkl, Heg1, Itgav,
Atp1a2, Kcnj16, Sptb, Hhat, Chka, Ncan, Col11a1, Rnpc3, Slc6a11, Wdr31, Usp48, Utrn, Ntsr2, Lrp1b, Nktr, Prl8a1, Myo6, Tmem72, Dync1h1, Fgfr3, Fgfr2, AC152063.15, Gm29666, Csf1r, Bmal2,
Gm14735, Edil3, Snhg11, Slc1a3, Syne1, Pign, Prkcq, Scd1, Slitrk2, Hsd3b2, Ank2, Plcd4, Gm44578, Clk4, Ces2b, Cyfip1, Scn4b, Ctss, Clmn, Pla2g7, Arhgef5, Syt2, Flt1, Mmp12, Dock10,
St8sia4, Kcnj10, Mag, Dst, Klhdc7a, Nim1k, Lrp1, Spock1, Zc3h7a, Gja1, Nfib, Grk1, Gabra1, Epas1, Gm18325, mt-Co1, Slco1a4, Zfp950, Bcas1, Pbxip1, Zkscan3, Amot, Kif13b, Plp1, Gm44715,
Timp3, Mccc1, Gpm6b, Sdc4, Gbp5, Cmah, Sparc, Dusp11, Slc1a2, Chpt1, Gpc5, Adgrf5, Sypl1, mt-Co2, Cyp2j9, Slc6a1, Zbtb20, Atp8a1, Glul, Wsb1, Noct, Lpar1, Pmp22, mt-Nd4, Man1a,
Rab3gap1, mt-Co3, Dynlt1c, Cd34, Golgb1, Sparcl1, Plaat3, Cmtm5, Paxbp1, Paqr8, Prex2, Hexd, 9930111J21Rik2, Tnr, Tmbim1, Atp13a5, Tns3, Appl2, Gm5316, Qki, Zfp488, P2ry14, Acsl6, Gm37515, Clk1,
Zfp101, Zcchc7, Tnik, Pclo, Atp11b, Gad1, Flnb, Ednrb, Agrn, mt-Cytb, Gm42785, Plekhb1, Antxr1, Ctnnal1, Gm13722, Gm42669, Spaca6, Zbtb35, Selenop, Rasgrp3, Gm42927, Aqp4, Ptprb, Slc12a2, Tmem63a

Down-regulated or lower (250):
Setd7, Traf3, Mea1, Actr1b, Syt17, Gnaz, Ensa, Vat1, Tbc1d7, Lsm12, Kctd6, Rrp7a, Ddah1, Nabp2, Mn1, Nwd2, Mettl26, Pfdn1, Gap43, Aldh1a7, Rpl10a, Clip3, Stoml2, Hsbp1, BC029722,
Snrpd2, Gch1, Mims2, Habp4, Hic2, Arl3, Gng3, Pfdn5, Ajap1, Isca2, Isoc1, Ndufb10, Mif, Sh3bp1, Pbx3, S100a10, Ramac, Arl8a, Ndufv3, Drd2, Rcan1, Rtl6, Arl2, Psmb7, Fkbp8,
Fabp3, Tnrc18, Mrps14, Epb41l4a, Bahcc1, Uchl1, Zfp385a, Cops5, Lypd1, Wbp2, Foxa1, 1110065P20Rik, Gpr26, Aldh1a1, Myl12b, Kdm6b, Mrpl41, Erc2, Rab3a, Ypel3, Mark4, Cplx2, Bcor, Fgf13, Tacr3,
Ret, Rnf11, Cox4i1, Chrna4, Mien1, Etv5, Sncg, Cdk5r2, Atg7, Slc10a4, Bmerb1, Pkia, Mpped2, Fam204a, Mrps18a, Micos13, Znhit1, Lmx1b, Ube2v1, Gabarap, Arhgap6, Tspan6, Cend1, Pank3, Fam167a,
Rtca, Zdhhc2, Slc5a5, Cops6, Map1lc3a, Zwint, Mrpl30, Sub1, Borcs8, Dynll1, Ntsr1, Satb1, Plcxd2, Gpx4, Mrpl49, Gse1, Ankrd50, Brk1, H1f4, Rcan3, Sdhd, Oaz2, Snu13, Rpl18a, Pmvk,
Chrnb3, Septin5, Cplx1, Nrip3, Pde2a, Prelid1, Gng2, Slc18a2, Mapk3, Rit2, Mrps12, Arl6ip4, Ppp2r5b, Celf6, Tpgs2, Marchf4, Fam149a, Nop10, Rnf187, Rpl24, Mturn, Gucy2c, Gng4, Pbdc1, Nme2,
Rap1gds1, Ccndbp1, Phpt1, Vps25, Slc30a9, Naa60, BC030500, Rnf44, Tle5, Clpp, Atp6v1g1, Kcns3, Slc6a3, Cfap36, BC048546, Rpl28, Klhl1, Fxyd7, Thra, Map2k4, Nr4a2, Eeig2, Cops7a, Lmo3, Dnajc30,
Bnip3, Gsk3a, Dynlt3, Tuba1a, Uba52rt, Arf1, Lix1, Ptpn5, Dda1, Flywch2, Rasd2, Ube2l3, Chmp5, Mllt11, Sfxn1, Pcbd1, Yaf2, Bbln, Ndufa7, Ankrd34b, Dffa, Dmac1, Celf3, Cfl1, Ube2a,
Ccdc92, Pip5k1c, B3galt1, Fdft1, Stmn2, Ncbp2, Apba1, Rnasek, Atat1, Tigar, Iftap, Vamp2, GM15662, Hpcal4, Cadps2, Fkbp1b, Pfn1, Rps11, Rogdi, Micu3, Edf1, Dctn3, Snca, Sncb, Dlk1,
Chrna6, Cpne7, Amotl1, Swi5, Kcnd3, Chchd10, En1, Rab4b, Elof1, Ddc, Adissp, Tomm22, Znrd2, Ssu72, Vsnl1, Rab6b, Prr12, Ube2s, Clptm1l, Mlf2, Th, Grcc10, Sertad4, Tbcb, Sumo2

Study: GSE64526
